A549 INIPARIB 1ΜM 72H
Homo sapiens, Enrichr library Sciplex Drug Perturbation Signatures 2025

Set type: genes differentially expressed after treatment with a drug or compound
Resource: https://jaspar.elixir.no/

Up-regulated or higher (500):
ARFGEF2, RRP7A, LONP2, SESTD1, THSD4, SHLD1, SNRNP70, BRD10, MAFF, USPL1, MICU1, SMIM7, NR1D2, DKK1, FAR1, PSME4, ZMYND8, GFPT1, CYB5B, ZNF280D, SLC2A3, ERO1A, MAPK8, FAM13A, PAK4,
FNBP1, CTNNB1, DSG2, CDC42BPA, ARHGEF28, PON2, TFPI, FGL1, SSH1, TP63, NEDD9, RC3H1, AAGAB, CARS1, ARID2, EZR, FAF2, PPP2R2C, NIPSNAP2, SLC1A5, CUEDC1, NRG1, PIK3C2A, BIRC6, PRTG,
RAB2A, EHBP1, RNF111, PMEPA1, ANTXR1, CALU, LARP1B, RAB1A, RNF130, SLC25A3, FGFR1, BAZ2A, FAM222B, PLEKHM2, HDHD5, MAPK6, MGAT5, DOCK5, RERE, PLAUR, KDM5A, ATP1B1, BLTP1, DPH6, PM20D1,
PRKCA, CYP24A1, PHF14, CYFIP2, MTCH2, RIN2, LGALS12, FRMD3, LTBR, DIP2C, RNASE1, PDSS2, TBL1X, PDE4B, RHPN2, ANK3, ARL17B, FAM168B, USP53, PLCB1, PLA2G4A, CRIM1, ARFGAP3, GRB10, COPB1,
GCC2, EVA1C, LATS1, IGSF1, HSD17B11, SGMS1, ERLEC1, TGFBR2, OGA, STXBP3, HNRNPUL1, ELMO1, ANGPTL4, ZNF33B, CNTNAP3B, CP, USP47, YAP1, SACS, SVIL, NINL, IL18, DOCK9, PPWD1, UBE2D2,
TRIM33, ECE1, TMEM184B, CD38, SLC16A3, COG7, ENOSF1, WWP1, CA12, COL4A3, MYO5C, HEATR5A, SLC39A11, LIMCH1, GPCPD1, MAP2K4, RIC8B, PATJ, ERN1, LPGAT1, PAIP2, PIAS1, R3HCC1L, ANO6, LRPPRC,
SYNE2, SETD7, PLD3, ITGB5, TJP1, PCNX2, ALCAM, MACROD2, SLC25A13, GEN1, NAA25, YLPM1, LANCL1, MTHFD1L, ETF1, RNF4, EIF2AK3, CTSL, ERBB3, ITCH, TACC2, GRAMD1B, ANKRD13C, YIPF4, VPS29,
GNPDA1, SPECC1, GOLGA4, SP2, TBC1D22B, ARHGAP5, CATSPERG, FOXK1, MMAB, CRTC3, RPS3, ATM, POU2F1, LGSN, SNUPN, FUBP3, RBM39, COP1, AGR2, RAB7A, PDE7A, APPBP2, PDE8B, DCAF6, RBM6,
EEF2, LRP5, SEMA3C, GNG12, TMOD3, PDE1A, UTY, RAP1B, TADA2A, THSD7A, PTGS2, SLC23A1, NTS, GSE1, SETBP1, YARS1, DPY19L3, USP54, TAOK1, TRA2A, CNKSR3, KYNU, SP3, PPP2R5E, ECHDC2,
PRKCSH, GMDS, KMT2E, UACA, ERC2, SPATA6L, SERGEF, GOLGB1, FGB, TIGAR, SECISBP2, PAPSS2, LYN, ABL2, DCTN1, DCUN1D4, ETV5, PCED1B, PRKN, CHN1, ITSN2, GDF15, ABCC4, ERRFI1, TSPAN3,
ATE1, RAPH1, GAB2, GABARAPL1, PAPPA, PCGF5, PHLPP1, LONRF2, RACK1, PPA1, MYO9A, IGFBP4, HLCS, SPRED1, GALNT15, ITFG1, NEB, CNOT4, KLF7, SAMD4A, NR4A1, FBXW7, MON2, AREG, RBPMS,
ZNF782, KIAA1958, SFSWAP, ZNF573, MAPK14, MTUS1, MUC5AC, CFH, ALDH3A2, GNE, KPNA4, ARFGEF3, ZBTB20, PDZD8, ENAH, PTGR1, RNF115, RABEP1, TBC1D8, MECP2, IKBIP, AKAP12, SQSTM1, LRMDA, RABGAP1L,
RIN3, NFAT5, PRPF8, KMT5B, CLSTN1, TNFSF15, NEBL, MYO6, AMIGO2, USP34, STXBP5, PPP4R3A, PLD5, CCDC91, ETFA, PLS3, GBE1, MUC5B, SMURF1, AK3, BBIP1, SYT1, PDK4, SEC31A, CATSPERE,
ERCC6L2, EML4, DDHD1, FGA, NCOA3, STAG2, TMEM263, APBB2, CDH17, BCAS3, NCOA7, ST8SIA4, RNF24, AKT3, GGNBP2, NUP98, ARHGAP26, USP32, SLC45A4, PDIA3, PTPRM, XYLB, ITPRID2, SLMAP, TFCP2,
P4HB, TANC2, RNF215, AQR, ITGB4, MAP7, RHEB, DENND4C, PCDH9, FYCO1, ABCC3, ATP9B, COG5, CTBP2, FBXO38, TXNDC12, CSGALNACT1, BAIAP2L1, MED23, BTBD10, BPTF, HBP1, MORF4L1, CNTNAP3, CACNA1D,
HECTD4, LMTK2, FCGBP, ARIH1, FILIP1, RNF145, EXOC6B, EPS8, PGK1, ZFP64, STX5, RPS11, SREBF2, SLC25A16, FN1, BMP6, KLHL24, LTBP4, PHF12, ZNF518A, DDX17, SOS2, URI1, LTBP1, MAP4K3,
TLK2, RIC1, WIPI1, ZFHX3, PFKFB4, RICTOR, STRN, GNB5, ASH2L, KDM3A, SHANK2, OSBPL10, ZNF282, FNDC3B, SRSF4, MAPRE1, CPLANE1, MROH1, FAM114A1, ATXN3, ATP1A4, TTC3, MYADM, MAP3K14, BLTP2,
ATXN1, DNAAF9, RFX3, SLC22A23, ELF2, GNAI1, NTN4, CTNNA1, LRP1B, ARHGAP42, ATOSA, AP1G1, ANXA7, LINGO2, DYNC2I1, NBAS, FZR1, BRAF, KLHL5, MAPKAPK2, JMJD1C, ATP9A, HIP1, TTBK2, SBF2,
FGG, XBP1, TENT4B, SPPL2A, TECPR2, ESYT2, LSM14A, BMPR1B, MINDY2, MTR, SEC24D, TTC28, ABR, SOX4, NCOA6, DNAJC7, MAPK1, BAZ2B, DCP1A, TRIP11, OPHN1, ATG10, CABLES1, FEZ2, PDLIM5,
NSD3, UTRN, SH3RF1, YME1L1, VIRMA, COL4A5, PHF21A, DUSP5, ADGRG6, BMPR2, IRS2, VSIG10, TM4SF20, PICALM, AVL9, SLC7A11, PRKAA1, CHD6, WASL, GATAD2B, ARSD, MKLN1, ITGAV, RALGAPA1, SLC12A2

Down-regulated or lower (500):
ABCC2, ABTB3, ACACA, ACLY, ACSL3, ACTG1, ACTN4, ADCY8, AFG2A, AHNAK, AHNAK2, AKR1B10, AKR1C1, AKR1C2, AKR1C3, ALDH1A1, ALDH3A1, ANAPC1, ANAPC5, ANKRD11, ANLN, AOPEP, AP2B1, APMAP, APRT,
APTX, ARHGAP22, ARHGAP35, ARID4B, ARPC2, ARPC5, ARRB2, ASAP1, ASCC3, ASH1L, ASPH, ASPM, ASTN2, ATAD2, ATP5F1B, ATP8B1, AUTS2, B4GALT1, B4GALT5, BASP1, BAZ1B, BBX, BCL2L1, BICDL1, BLM,
BRCA1, BRI3BP, BRIP1, BSG, BUD23, CADM1, CAMK2D, CAPNS1, CAPRIN1, CARMIL1, CBX5, CCAR1, CCSER2, CCT2, CCT3, CCT7, CD151, CD81, CD99L2, CDIN1, CELF1, CELSR1, CENPB, CENPF, CENPP,
CEP170, CEP55, CHAF1A, CHCHD3, CHD1L, CHD3, CHD9, CHST11, CKAP4, CLASP2, CLASRP, CLTC, CLU, CMIP, CNNM1, CNOT6, CNTN1, COX4I1, COX8A, CPLX2, CPNE4, CPNE8, CSE1L, CTSD, DAPK1,
DDX3X, DDX56, DGKD, DHRS7B, DHX29, DIAPH1, DIAPH2, DIAPH3, DIDO1, DIS3L2, DLG1, DLGAP3, DMXL2, DNAH14, DNAJC1, DNAJC5, DNM2, DST, DSTN, DTL, ECT2, EDF1, EEIG1, EFNA5, EGFR,
EIF3K, EIF4G1, EIF5AL1, EIF5B, ENO1, EPB41L1, EPHA6, EPHX1, EPN2, EWSR1, FADS2, FAF1, FAM107B, FAM135A, FAM13B, FAM168A, FANCA, FANCC, FANCI, FARS2, FASTKD1, FAT1, FBXL17, FBXL5, FKBP15,
FLNA, FLNB, FOSL1, FRAS1, FRMD4A, FTH1, FTL, GALNT1, GAPDH, GART, GCLC, GCNT2, GDI2, GINS1, GLIS3, GPATCH8, GPBP1, GPC1, GPC6, GRIN2B, GSR, GTF2F1, GTF2IRD1, GXYLT1, H2AZ2,
HACD2, HACD3, HAT1, HDAC4, HDGF, HEATR1, HECTD1, HECW1, HERC4, HIBCH, HJURP, HNRNPU, HOMER2, HSP90AA1, HSP90B1, HSPD1, HSPH1, IBTK, IGF1R, IMMP2L, IMMT, IPO7, IQGAP1, IQGAP2, ITGA3,
ITGB1, JAK1, JARID2, JPT1, JPT2, KANSL1, KATNBL1, KDM2A, KHSRP, KIF3C, KLHDC10, KMT2D, KNL1, KRT18, KRT7, KRT8, KRT81, LAMC1, LAPTM4B, LIMD1, LMBR1, LPP, LRIF1, LRRFIP1, LUC7L,
MAML3, MAP2K3, MAP4K4, MARK3, MBNL1, MCM10, MCM8, MDM4, MED15, MED29, MEIS2, MELK, METAP2, METTL8, MGLL, MGST1, MGST3, MIA2, MICU2, MIGA1, MISP, MKI67, MLLT3, MMS22L, MPG,
MPHOSPH9, MPRIP, MPZ, MRPL13, MRTFA, MSH2, MSL2, MTHFD1, MVP, MYO10, MYO18A, MYO1E, MYOF, NCOR1, NCOR2, NDUFA1, NEDD4L, NELFE, NFATC2IP, NFIA, NFIB, NHP2, NHS, NLN, NMT1,
NOL10, NOP58, NPAS2, NPM1, NQO1, NR2F2, NR6A1, NRCAM, NRIP1, NSD2, NTRK3, NUCB1, NUCKS1, NUDT19, NUMB, NUP155, NUP160, NUP205, NVL, OLA1, PA2G4, PAFAH1B2, PAPOLA, PARD3, PARD3B,
PARK7, PARPBP, PBX3, PCMTD1, PDE10A, PDIA4, PDXK, PHIP, PHKB, PIP4K2A, PITPNA, PITPNB, PKM, PLCB4, PLEC, PLEKHA7, PNPT1, POLA1, POLK, POLR1A, POLR2A, PPIB, PPP2R2A, PPP6R3, PRC1,
PRDX1, PRKCE, PRKDC, PRNP, PRR14L, PRRC2B, PRRC2C, PSD3, PSMB7, PSMD1, PSMD5, PSMF1, PSPH, PTBP1, PTCD3, PTPRA, PUM2, PUS7, R3HDM1, R3HDM2, RAB10, RAB35, RABGAP1, RAD51B, RANBP17,
RANBP2, RAPGEF1, RARB, RB1, RBFOX3, RBL1, RBMS1, RCOR1, RCOR3, RHBDD3, RHOF, RNF19A, RNF43, RPH3AL, RPL12, RPL18, RPL19, RPL23, RPL37A, RPL39, RPL7A, RPLP1, RPS19, RPS2, RPS23,
RPS6, RPS7, RPS8, RRM1, RSPO3, RTN3, RUVBL2, S100A10, S100A4, S100A6, SCAF11, SCARA5, SCD, SELENOI, SEMA4B, SEPTIN9, SERBP1, SETD5, SFPQ, SIK3, SIL1, SIPA1L3, SKAP2, SLC31A1, SLC39A14,
SLC3A2, SLC7A5, SLC9A2, SLTM, SMAD3, SMAD6, SMC3, SMC4, SMIM14, SMIM44, SMYD3, SNRPB, SNRPD2, SNX14, SNX5, SOD2, SPIDR, SPTBN1, SRRM2, STK32B, SUZ12, SYNJ2, TAF12, TAF3, TAGLN2,
TANK, TASP1, TBCD, TBL1XR1, TCF7L2, TEAD1, TFDP2, THADA, TKT, TLK1, TM9SF2, TMEM161B, TMEM245, TMEM248, TNFRSF10A, TNS3, TOP2A, TOP6BL, TPD52, TPI1, TPM4, TPR, TPX2, TRAPPC9, TRPM7,
TSR1, TTC6, TTL, TUBA1B, TUBB4B, TXN2, TXNL4A, TXNRD1, UBA2, UBAP2, UBC, UBE2D3, UBL4A, UBN2, UBTF, UCK2, UGDH, USP24, VCAN, VCL, VCP, VDAC2, VEZT, VIM, VMP1,
VPS13A, VPS13B, VPS53, VRK3, WDFY3, WWC1, WWOX, WWTR1, XPC, XPO1, XRCC5, XRCC6, YWHAB, YWHAG, ZBTB38, ZC3H8, ZDHHC14, ZNF124, ZNF236, ZNF609, ZNF652, ZNFX1, ZNRF3, ZRANB3, ZXDC
